# GSE186810,GSE186813 7 V 1 FURIN MOUSE

Organism: Mus musculus
Source: Enrichr library RummaGEO DrugPerturbations 2025
Set type: genes differentially expressed after treatment with a drug or compound
Resource: https://rummageo.com/

Up-regulated or higher (91):
- Nt5dc2 (5'-nucleotidase domain containing 2)
- Elovl2 (ELOVL fatty acid elongase 2)
- Vwa5b2 (von Willebrand factor A domain containing 5B2)
- Ppef1 (protein phosphatase with EF hand calcium-binding domain 1)
- a (nonagouti)
- Dnph1 (2'-deoxynucleoside 5'-phosphate N-hydrolase 1)
- Adprm (ADP-ribose/CDP-alcohol diphosphatase, manganese dependent)
- Mybl2 (Myb proto-oncogene like 2)
- Noc3l (NOC3 like DNA replication regulator)
- Repin1 (replication initiator 1)
- Abcb1b (ATP-binding cassette, sub-family B member 1B)
- Tent5d (terminal nucleotidyltransferase 5D)
- Tmed1 (transmembrane p24 trafficking protein 1)
- Pkhd1l1 (polycystic kidney and hepatic disease 1-like 1)
- Tal2 (T cell acute lymphocytic leukemia 2)
- Dmwd (dystrophia myotonica-containing WD repeat motif)
- Rag1 (recombination activating 1)
- Lamp1 (lysosomal-associated membrane protein 1)
- Rras2 (RAS oncogene related 2)
- Dtd1 (D-tyrosyl-tRNA deacylase 1)
- Spint1 (serine protease inhibitor, Kunitz type 1)
- Gga2 (golgi associated, gamma adaptin ear containing, ARF binding protein 2)
- Jag1 (jagged 1)
- Ogdhl (oxoglutarate dehydrogenase-like)
- Paxbp1 (PAX3 and PAX7 binding protein 1)
- Specc1 (sperm antigen with calponin homology and coiled-coil domains 1)
- Fkbp1a (FK506 binding protein 1a)
- Pepd (peptidase D)
- Zfp90 (zinc finger protein 90)
- Adam9 (ADAM metallopeptidase domain 9)
- Lcmt2 (leucine carboxyl methyltransferase 2)
- Etfbkmt (electron transfer flavoprotein beta subunit lysine methyltransferase)
- Prickle2 (prickle planar cell polarity protein 2)
- Aig1 (androgen-induced 1)
- Fastkd1 (FAST kinase domains 1)
- Lrrc20 (leucine rich repeat containing 20)
- Exoc2 (exocyst complex component 2)
- Dpysl5 (dihydropyrimidinase-like 5)
- Gapvd1 (GTPase activating protein and VPS9 domains 1)
- Abhd14a (abhydrolase domain containing 14A)
- Pigt (phosphatidylinositol glycan anchor biosynthesis, class T)
- Kif3a (kinesin family member 3A)
- Top1mt (DNA topoisomerase 1, mitochondrial)
- Kank3 (KN motif and ankyrin repeat domains 3)
- Nppc (natriuretic peptide type C)
- Chchd1 (coiled-coil-helix-coiled-coil-helix domain containing 1)
- Cndp2 (CNDP dipeptidase 2)
- Sap30 (Sin3A associated protein 30)
- Cradd (CASP2 and RIPK1 domain containing adaptor with death domain)
- Colgalt1 (collagen beta(1-O)galactosyltransferase 1)
- Nelfa (negative elongation factor complex member A, Whsc2)
- Akap9 (A kinase anchor protein 9)
- ZNF184
- Mettl25b (methyltransferase like 25B)
- Uhrf2 (ubiquitin-like, containing PHD and RING finger domains 2)
- Gaa (glucosidase, alpha, acid)
- Max (Max protein)
- Gpsm1 (G-protein signalling modulator 1 (AGS3-like, C. elegans))
- Mfsd1 (major facilitator superfamily domain containing 1)
- Eif4enif1 (eukaryotic translation initiation factor 4E nuclear import factor 1)
- Ctsl (cathepsin L)
- Pawr (pro-apoptotic WT1 regulator)
- Odad4 (outer dynein arm complex subunit 4)
- P2ry12 (purinergic receptor P2Y, G-protein coupled 12)
- Gpr180 (G protein-coupled receptor 180)
- Ncstn (nicastrin)
- Twnk (twinkle mtDNA helicase)
- Actr3b (ARP3 actin-related protein 3B)
- Ddr1 (discoidin domain receptor family, member 1)
- Dnajc27 (DnaJ heat shock protein family (Hsp40) member C27)
- Jchain (immunoglobulin joining chain)
- Gchfr (GTP cyclohydrolase I feedback regulator)
- Gnaq (guanine nucleotide binding protein, alpha q polypeptide)
- Lrrc8c (leucine rich repeat containing 8 family, member C)
- Tpst1 (protein-tyrosine sulfotransferase 1)
- Cfap53 (cilia and flagella associated protein 53)
- Mtmr7 (myotubularin related protein 7)
- Btla (B and T lymphocyte associated)
- Ubd (ubiquitin D)
- Tsen54 (tRNA splicing endonuclease subunit 54)
- Cimap3 (ciliary microtubule associated protein 3)
- Ipo9 (importin 9)
- Orc1 (origin recognition complex, subunit 1)
- Mrpl37 (mitochondrial ribosomal protein L37)
- Ythdc2 (YTH domain containing 2)
- Myh11 (myosin, heavy polypeptide 11, smooth muscle)
- Dock4 (dedicator of cytokinesis 4)
- Rexo2 (RNA exonuclease 2)
- Stxbp6 (syntaxin binding protein 6 (amisyn))
- Gatm (glycine amidinotransferase (L-arginine:glycine amidinotransferase))
- Endog (endonuclease G)

Down-regulated or lower (66):
Abracl, Accs, Arhgap19, Arl6ip5, Bcl11b, Bfar, Borcs8, Cab39, Calm3, Ccdc12, Ccdc28a, Ccr6, Cd226, Cnot12, Dapk2, Dapp1, Ech1, Ehmt2, Eme1, Enkd1, Fam168a, Fgr, Grb2, Idnk, Ifitm10,
Isy1, Itpk1, Kcnmb4, Kctd12, Lgals7, Lgals9, Mpnd, Mtmr1, Myl12b, Ndufaf1, Ndufaf7, Podxl, Pon2, Ppara, Ppip5k1, Prickle3, Prkcz, Prmt8, Prrt1, Rac1, Rdh16, Rfx5, Rnf135, Smim8, Snx29,
Taldo1, Tlr9, Tmem160, Tmem42, Tmod1, Trim33, Tssk6, Ttyh1, Upp2, Usp21, Uvssa, Vamp8, Vps26b, Zdhhc7, Zfp263, Zfp622

Study: GSE186810, GSE186813
